Organism: Homo sapiens
Source: Harmonizome dataset LINCS L1000 CMAP Signatures of Differentially Expressed Genes for Small Molecules
Set type: small molecule perturbation
Association: gene-small molecule associations by differential expression of gene following small molecule perturbation
Measurement: gene expression by L1000 assay

Increased expression (58):
- ATF4 (activating transcription factor 4)
- WARS1 (tryptophanyl-tRNA synthetase 1)
- NRCAM (neuronal cell adhesion molecule)
- DNAJB9 (DnaJ heat shock protein family (Hsp40) member B9)
- SLC1A4 (solute carrier family 1 member 4)
- KRT23 (keratin 23)
- RGCC (regulator of cell cycle)
- KCNJ15 (potassium inwardly rectifying channel subfamily J member 15)
- CARS1 (cysteinyl-tRNA synthetase 1)
- DDIT4 (DNA damage inducible transcript 4)
- EPHX1 (epoxide hydrolase 1)
- SERPINB1 (serpin family B member 1)
- NEBL (nebulette)
- ASNS (asparagine synthetase (glutamine-hydrolyzing))
- CPA3 (carboxypeptidase A3)
- CD163 (CD163 molecule)
- IFRD1 (interferon related developmental regulator 1)
- FCGBP (Fc gamma binding protein)
- PRUNE2 (prune homolog 2 with BCH domain)
- SLC7A11 (solute carrier family 7 member 11)
- NUPR1 (nuclear protein 1, transcriptional regulator)
- BEX1 (brain expressed X-linked 1)
- GFPT1 (glutamine--fructose-6-phosphate transaminase 1)
- TSC22D3 (TSC22 domain family member 3)
- MB (myoglobin)
- DDIT3 (DNA damage inducible transcript 3)
- PSAT1 (phosphoserine aminotransferase 1)
- PCK2 (phosphoenolpyruvate carboxykinase 2, mitochondrial)
- ATF3 (activating transcription factor 3)
- SULF1 (sulfatase 1)
- ARHGEF2 (Rho/Rac guanine nucleotide exchange factor 2)
- MAN2A1 (mannosidase alpha class 2A member 1)
- GLRX (glutaredoxin)
- TSPAN8 (tetraspanin 8)
- PHGDH (phosphoglycerate dehydrogenase)
- MX1 (MX dynamin like GTPase 1)
- GARS1 (glycyl-tRNA synthetase 1)
- GADD45A (growth arrest and DNA damage inducible alpha)
- STC2 (stanniocalcin 2)
- NUCB2 (nucleobindin 2)
- VEGFA (vascular endothelial growth factor A)
- SERPINA1 (serpin family A member 1)
- PROM1 (prominin 1)
- TPBG (trophoblast glycoprotein)
- TRIM2 (tripartite motif containing 2)
- COMP (cartilage oligomeric matrix protein)
- FOS (Fos proto-oncogene, AP-1 transcription factor subunit)
- H2BC21 (H2B clustered histone 21)
- 1060P11.3
- WIPI1 (WD repeat domain, phosphoinositide interacting 1)
- HERPUD1 (homocysteine inducible ER protein with ubiquitin like domain 1)
- H2AC6 (H2A clustered histone 6)
- SFRP4 (secreted frizzled related protein 4)
- TSKU (tsukushi, small leucine rich proteoglycan)
- NEB (nebulin)
- HMOX1 (heme oxygenase 1)
- SARS1 (seryl-tRNA synthetase 1)
- MAPT (microtubule associated protein tau)

Decreased expression (61):
KIF14, ENC1, CDKN3, TACC3, PTTG1, ATAD2, KIF2C, CCNA2, BIRC5, PRC1, GINS2, BLM, TPX2, FABP5, CDC25A, NCAPD3, PCLAF, NR2F1, VRK1, ZWILCH, EED, FANCI, SHCBP1, FEN1, RFC2,
DLGAP5, TRIP13, HLA-DQB1, ACOT7, TOP2A, SNRNP25, MYBL2, RRM2, NEK2, RACGAP1, CDK1, RAB14, SLBP, MCOLN1, SMC2, PBK, TTF1, OSBPL8, GTSE1, EIF5A, CENPN, SUV39H1, ASF1B, DTL, KRT17,
NCAPH, ZWINT, PRPF4, ARL6IP1, CCNE2, UBE2C, GMNN, RPA3, MCM10, HLA-DQA1, RRM1

Gene set: BRD-A69815203_-666_MCF7_24.0_h_10.0_um
